Bestatin_NCI-H2347
Homo sapiens, Harmonizome dataset Tahoe Therapeutics Tahoe 100M Perturbation Atlas

Bestatin perturbation in NCI-H2347 cell line (Tahoe Therapeutics)

Set type: drug perturbation
Association: gene-drug perturbation associations by differential expression of gene following drug perturbation
Measurement: gene expression by RNA-seq

Increased expression (100):
- FTL (ferritin light chain)
- RPS3 (ribosomal protein S3)
- PTMA (prothymosin alpha)
- HSP90B1 (heat shock protein 90 beta family member 1)
- IGFBP3 (insulin like growth factor binding protein 3)
- RPL23 (ribosomal protein L23)
- RPS8 (ribosomal protein S8)
- RACK1 (receptor for activated C kinase 1)
- ERRFI1 (ERBB receptor feedback inhibitor 1)
- RPS12 (ribosomal protein S12)
- NPM1 (nucleophosmin 1)
- HSP90AB1 (heat shock protein 90 alpha family class B member 1)
- CALR (calreticulin)
- TMSB10 (thymosin beta 10)
- RPL37A (ribosomal protein L37a)
- RPS17 (ribosomal protein S17)
- ASPH (aspartate beta-hydroxylase)
- RPS2 (ribosomal protein S2)
- RPL8 (ribosomal protein L8)
- RPS29 (ribosomal protein S29)
- GRB10 (growth factor receptor bound protein 10)
- LAMB3 (laminin subunit beta 3)
- BHLHE40 (basic helix-loop-helix family member e40)
- RPL37 (ribosomal protein L37)
- LDHA (lactate dehydrogenase A)
- G0S2 (G0/G1 switch 2)
- RPL32 (ribosomal protein L32)
- RPL9 (ribosomal protein L9)
- S100A10 (S100 calcium binding protein A10)
- ISG15 (ISG15 ubiquitin like modifier)
- RPS23 (ribosomal protein S23)
- RPS27A (ribosomal protein S27a)
- NACA (nascent polypeptide associated complex subunit alpha)
- RPL12 (ribosomal protein L12)
- RPL18 (ribosomal protein L18)
- SET (SET nuclear proto-oncogene)
- RPL36 (ribosomal protein L36)
- KRT18 (keratin 18)
- RPL17-C18orf32 (RPL17-C18orf32 readthrough)
- EIF1 (eukaryotic translation initiation factor 1)
- PRRC2C (proline rich coiled-coil 2C)
- AREG (amphiregulin)
- PLAU (plasminogen activator, urokinase)
- PAPOLA (poly(A) polymerase alpha)
- RPS4X (ribosomal protein S4 X-linked)
- RBPJ (recombination signal binding protein for immunoglobulin kappa J region)
- UPP1 (uridine phosphorylase 1)
- RPL26 (ribosomal protein L26)
- FLNB (filamin B)
- RPL5 (ribosomal protein L5)
- RPL11 (ribosomal protein L11)
- FBXO32 (F-box protein 32)
- SQSTM1 (sequestosome 1)
- RPL31 (ribosomal protein L31)
- GPBP1 (GC-rich promoter binding protein 1)
- SEMA3B (semaphorin 3B)
- ACTN1 (actinin alpha 1)
- HIF1A (hypoxia inducible factor 1 subunit alpha)
- RPS27 (ribosomal protein S27)
- TAF1D (TATA-box binding protein associated factor, RNA polymerase I subunit D)
- CANX (calnexin)
- CAPN2 (calpain 2)
- HNRNPDL (heterogeneous nuclear ribonucleoprotein D like)
- RPS6 (ribosomal protein S6)
- PTP4A2 (protein tyrosine phosphatase 4A2)
- YBX1 (Y-box binding protein 1)
- GARS1 (glycyl-tRNA synthetase 1)
- TMED2 (transmembrane p24 trafficking protein 2)
- UQCRB (ubiquinol-cytochrome c reductase binding protein)
- CALM2 (calmodulin 2)
- ARHGAP29 (Rho GTPase activating protein 29)
- PTPRF (protein tyrosine phosphatase receptor type F)
- UBA6 (ubiquitin like modifier activating enzyme 6)
- COX6C (cytochrome c oxidase subunit 6C)
- NAP1L1 (nucleosome assembly protein 1 like 1)
- HNRNPU (heterogeneous nuclear ribonucleoprotein U)
- GPX4 (glutathione peroxidase 4)
- HNRNPA2B1 (heterogeneous nuclear ribonucleoprotein A2/B1)
- MTPN (myotrophin)
- VIM (vimentin)
- BZW1 (basic leucine zipper and W2 domains 1)
- DDIT4 (DNA damage inducible transcript 4)
- DSPP (dentin sialophosphoprotein)
- RPL34 (ribosomal protein L34)
- FXR1 (FMR1 autosomal homolog 1)
- PSMA6 (proteasome 20S subunit alpha 6)
- G3BP2 (G3BP stress granule assembly factor 2)
- RPL35 (ribosomal protein L35)
- RPS24 (ribosomal protein S24)
- UBC (ubiquitin C)
- DNAJC5 (DnaJ heat shock protein family (Hsp40) member C5)
- RPS19 (ribosomal protein S19)
- TPR (translocated promoter region, nuclear basket protein)
- SPTBN1 (spectrin beta, non-erythrocytic 1)
- RAI1 (retinoic acid induced 1)
- RPS5 (ribosomal protein S5)
- SH3KBP1 (SH3 domain containing kinase binding protein 1)
- NUP58 (nucleoporin 58)
- DHX15 (DEAH-box helicase 15)
- TM9SF2 (transmembrane 9 superfamily member 2)

Decreased expression (100):
GAPDH, POTEF, NDRG1, ACTG1, LOC112694756, ERO1A, HSP90AA1, IFI27, EFNA5, ERBIN, GPRC5A, ZSWIM6, MDM2, GOLGA4, HMGA1, TUBB4B, ITGA2, APLP2, RAB11FIP1, ELF3, PARD3, TAPBP, ADAM9, TSC22D2, CCNL1,
EXT1, SMURF1, TXNIP, FAM3C, BRD2, EIF4G2, CDCP1, PTK2, CD55, OSMR, SMAD3, PPARD, CD47, MUC1, MSN, NRIP1, RCOR1, RNF19A, GBE1, RAB7A, ZNF207, TUBA1C, ARID4B, CLDN4, ANKRD28,
MAP1B, AKAP13, ARIH1, LCOR, CD46, MT2A, TXNRD1, ZFP36L1, PLSCR1, PELI1, MYO1E, ABL2, UGCG, MBNL1, SMC4, NFKBIZ, FN1, QSOX1, PDIA3, SETD5, VCL, NAV2, PPDPF, ATP11B, NR3C1,
TIMP2, MYOF, DSCAM, CTSB, WWTR1, MGAT5, CD44, KIAA1217, VEGFA, SLC5A3, IFRD1, AFF4, CTSD, RAB3GAP1, MICAL3, SAMD12, VMP1, ATXN1, RICTOR, PLOD2, EGR1, FHIT, ICAM1, PPP1R12A, YAP1
